CRCGN008_HEPG2_24H:P15
Homo sapiens, Harmonizome dataset Carcinogenome Chemical Perturbation Carcinogenicity Signatures

3,3'-dimethylbenzidine.2hcl 10.1 um perturbation at 24 h in HEPG2 (Carcinogenome)

Set type: small molecule perturbation
Association: gene-small molecule perturbation associations by differential expression of gene following small molecule perturbation
Measurement: gene expression by L1000 assay

Increased expression (126):
- CHMP6 (charged multivesicular body protein 6)
- IKBKE (inhibitor of nuclear factor kappa B kinase subunit epsilon)
- INPP4B (inositol polyphosphate-4-phosphatase type II B)
- ADRB2 (adrenoceptor beta 2)
- MLLT11 (MLLT11 transcription factor 7 cofactor)
- AMDHD2 (amidohydrolase domain containing 2)
- PPARG (peroxisome proliferator activated receptor gamma)
- ABHD6 (abhydrolase domain containing 6, acylglycerol lipase)
- PRR15L (proline rich 15 like)
- CD40 (CD40 molecule)
- EGF (epidermal growth factor)
- SFTPB (surfactant protein B)
- DCUN1D4 (defective in cullin neddylation 1 domain containing 4)
- CYCS (cytochrome c, somatic)
- JADE2 (jade family PHD finger 2)
- LPAR2 (lysophosphatidic acid receptor 2)
- ICAM1 (intercellular adhesion molecule 1)
- ARHGAP12 (Rho GTPase activating protein 12)
- MAP7 (microtubule associated protein 7)
- NPLOC4 (NPL4 homolog, ubiquitin recognition factor)
- LOC122526780 (uncharacterized LOC122526780)
- ZBTB32 (zinc finger and BTB domain containing 32)
- ADO (2-aminoethanethiol dioxygenase)
- ETNK1 (ethanolamine kinase 1)
- FCER2 (Fc epsilon receptor II)
- APP (amyloid beta precursor protein)
- CNPY3 (canopy FGF signaling regulator 3)
- LTA (lymphotoxin alpha)
- NFATC4 (nuclear factor of activated T cells 4)
- FGF3 (fibroblast growth factor 3)
- TRAFD1 (TRAF-type zinc finger domain containing 1)
- MED13 (mediator complex subunit 13)
- QSER1 (glutamine and serine rich 1)
- TNS4 (tensin 4)
- PNOC (prepronociceptin)
- CCL22 (C-C motif chemokine ligand 22)
- CCNDBP1 (cyclin D1 binding protein 1)
- ZBTB5 (zinc finger and BTB domain containing 5)
- PXMP4 (peroxisomal membrane protein 4)
- CELA2B (chymotrypsin like elastase 2B)
- KITLG (KIT ligand)
- RAB30 (RAB30, member RAS oncogene family)
- KIAA0040 (KIAA0040)
- PCDHGA3 (protocadherin gamma subfamily A, 3)
- TNN (tenascin N)
- CCL17 (C-C motif chemokine ligand 17)
- PCDHGA10 (protocadherin gamma subfamily A, 10)
- PYDC1 (pyrin domain containing 1)
- SLAMF1 (signaling lymphocytic activation molecule family member 1)
- CSRNP3 (cysteine and serine rich nuclear protein 3)
- GSTM5 (glutathione S-transferase mu 5)
- FANCA (FA complementation group A)
- ONECUT1 (one cut homeobox 1)
- MTNAP1 (mitochondrial nucleoid associated protein 1)
- NEUROD6 (neuronal differentiation 6)
- TACO1 (translational activator of cytochrome c oxidase I)
- PON3 (paraoxonase 3)
- TOX3 (TOX high mobility group box family member 3)
- GSTCD (glutathione S-transferase C-terminal domain containing)
- PLA2G1B (phospholipase A2 group IB)
- POMT2 (protein O-mannosyltransferase 2)
- SLC4A5 (solute carrier family 4 member 5)
- VEGFD (vascular endothelial growth factor D)
- EPB41L5 (erythrocyte membrane protein band 4.1 like 5)
- PAWR (pro-apoptotic WT1 regulator)
- GPATCH8 (G-patch domain containing 8)
- PPT2 (palmitoyl-protein thioesterase 2)
- CLOCK (clock circadian regulator)
- PROX1 (prospero homeobox 1)
- ABCA4 (ATP binding cassette subfamily A member 4)
- ELAC2 (elaC ribonuclease Z 2)
- CSNK1G3 (casein kinase 1 gamma 3)
- TXNL4B (thioredoxin like 4B)
- ASB4 (ankyrin repeat and SOCS box containing 4)
- POLE2 (DNA polymerase epsilon 2, accessory subunit)
- RFNG (RFNG O-fucosylpeptide 3-beta-N-acetylglucosaminyltransferase)
- LHX1 (LIM homeobox 1)
- KCNQ4 (potassium voltage-gated channel subfamily Q member 4)
- SPRED2 (sprouty related EVH1 domain containing 2)
- MBOAT7 (membrane bound acylglycerophosphatidylinositol O-acyltransferase MBOAT7)
- TARBP2 (TARBP2 subunit of RISC loading complex)
- MICB (MHC class I polypeptide-related sequence B)
- SERPINF2 (serpin family F member 2)
- RNF43 (ring finger protein 43)
- ROS1 (ROS proto-oncogene 1, receptor tyrosine kinase)
- SIPA1 (signal-induced proliferation-associated 1)
- CCL8 (C-C motif chemokine ligand 8)
- DCC (DCC netrin 1 receptor)
- PNMA3 (PNMA family member 3)
- KRI1 (KRI1 homolog)
- NHLH1 (nescient helix-loop-helix 1)
- ABCA6 (ATP binding cassette subfamily A member 6)
- NUP85 (nucleoporin 85)
- CXXC4 (CXXC finger protein 4)
- S100A5 (S100 calcium binding protein A5)
- CSTF1 (cleavage stimulation factor subunit 1)
- WNT3 (Wnt family member 3)
- GLP2R (glucagon like peptide 2 receptor)
- LARP4 (La ribonucleoprotein 4)
- CHRD (chordin)
- SLC18A3 (solute carrier family 18 member A3)
- HPN (hepsin)
- GDAP1 (ganglioside induced differentiation associated protein 1)
- DDX51 (DEAD-box helicase 51)
- NEUROD4 (neuronal differentiation 4)
- CYP27B1 (cytochrome P450 family 27 subfamily B member 1)
- PPP2R2D (protein phosphatase 2 regulatory subunit Bdelta)
- CD1E (CD1e molecule)
- PIK3C2G (phosphatidylinositol-4-phosphate 3-kinase catalytic subunit type 2 gamma)
- RFX7 (regulatory factor X7)
- ZMYM3 (zinc finger MYM-type containing 3)
- LIME1 (Lck interacting transmembrane adaptor 1)
- SYNGR2 (synaptogyrin 2)
- TOGARAM1 (TOG array regulator of axonemal microtubules 1)
- MFAP4 (microfibril associated protein 4)
- HPSE2 (heparanase 2 (inactive))
- LNPEP (leucyl and cystinyl aminopeptidase)
- AFTPH (aftiphilin)
- TLE6 (TLE family member 6, subcortical maternal complex member)
- LTBR (lymphotoxin beta receptor)
- CCL11 (C-C motif chemokine ligand 11)
- NKX6-1 (NK6 homeobox 1)
- FAAP100 (FA core complex associated protein 100)
- OCLN (occludin)
- CDX4 (caudal type homeobox 4)
- BRD9 (bromodomain containing 9)

Decreased expression (51):
PCNA, LDHD, CNDP2, CCNB2, THAP11, PLEKHJ1, IARS2, CCDC86, HLA-DMA, CDC20, CDC25B, DDX3Y, SLC35F2, ZNF274, ZMIZ1, TES, HERPUD1, HSPB1, VDAC1, TLE1, TM9SF3, SEC61G, CCT6A, SUPV3L1, PFKFB3,
SNX6, CAPZA2, OXA1L, HSPA8, LMO4, FIS1, TWIST1, LOC127933115, LCP2, DCK, SAMSN1, ADISSP, COPG1, DDRGK1, RHOBTB1, LAMTOR2, PLS3, TMEM230, RNF125, NFU1, DYNC1LI1, VPS4A, TAF11, TASL, AHNAK2,
TNS3
